Organism: Homo sapiens
Source: Harmonizome dataset Tahoe Therapeutics Tahoe 100M Perturbation Atlas
Set type: drug perturbation
Association: gene-drug perturbation associations by differential expression of gene following drug perturbation
Measurement: gene expression by RNA-seq

Increased expression (100):
AKAP12, EXT1, PALM2AKAP2, STC1, NRG1, MYH9, TRIO, DTNA, THSD4, FMN1, LINGO2, LSAMP, CEMIP, GBE1, CAMK1D, NALF1, ELL2, TANC2, PLAT, GPC5, MACF1, B3GALT1, ERRFI1, PSD3, CXCL8,
SMAD3, DST, MAP1B, AKAP13, VGF, ITPRID2, HMGA2, AKT3, ZNF804A, AFF3, CREB5, CDH13, SEPTIN9, CRH, DCBLD2, ITGA2, RAI14, LPP, MCL1, PITPNC1, FLNB, PHLDA1, FNDC3B, NDRG1, DDX5,
CTNNA1, SPTBN1, HIVEP2, HSPA8, HNRNPU, AFDN, HPCAL1, SAMD4A, PRKAR1A, ADARB1, ATP13A3, TOP1, SLC35F3, UBA6, STXBP5, PTPRE, IGFBP3, SDK1, IGF2BP2, LIMCH1, RPL3, DIAPH2, USP53, PACS1, PTK2,
CYTH1, TIMP3, AHR, SCG2, NES, COL4A5, PTGS2, RUNX1, LHFPL2, NUP58, SYNJ2, KCTD16, ITGB1, GPRC5A, APP, HSP90AB1, ZC3H11A, MAP3K5, MTHFD1L, PPARD, NPAS2, SPAG9, MYO9B, CPNE8, MAP4K4

Decreased expression (100):
DDX1, IGF2, GAPDH, RPL23, RPLP1, VIM, PTMA, MEIS2, TLE4, RPS6, RPL38, RPL35A, EIF1, RPL34, B2M, FTL, RPL37A, CDH10, P4HA1, SYT1, RPL12, RPS12, RPS23, CHD9, TCF7L2,
DPH6, RPL31, RPS19, CD36, MBD5, TBX2, TENT5A, GOLGA4, DCAF7, RPLP0, RPS24, TMSB10, NFAT5, RPL27, RPL36, ANKHD1, RPS29, RPL19, RPS3, RPL32, REV3L, RPL7, SMYD3, RPS27, COL1A1,
RPS11, H3-3B, PARP14, TPT1, SCN9A, RBM25, LRBA, IFI16, EIF2AK2, S100A9, GATA3, RPS25, MBNL2, RPL30, S100A6, RPS20, TAF1D, RPL9, RPL28, GARS1, RPL17-C18orf32, SPARC, BPTF, RBMS3, LDHB,
RPS14, CAMKMT, NAP1L1, RPL26, ZNF638, RNF150, RPS21, PIBF1, MLLT3, NUCKS1, RPS15, ZNF292, CCDC47, HAS2, RPL37, TBCA, AKAP9, KIF21A, LMNA, TRA2A, TOP2A, RBM39, CFDP1, VDAC1, POLR2A

Gene list: Peretinoin_CHP-212
Peretinoin perturbation in CHP-212 cell line (Tahoe Therapeutics)
